Organism: Homo sapiens
Source: Harmonizome dataset Carcinogenome Chemical Perturbation Carcinogenicity Signatures
Set type: small molecule perturbation
Association: gene-small molecule perturbation associations by differential expression of gene following small molecule perturbation
Measurement: gene expression by L1000 assay

Increased expression (985):
DNM1, ALDOC, FOXO4, ST3GAL5, STX1A, ZDHHC6, TAC4, POLD4, PLA2G15, MCOLN1, CBR1, NR1H2, H2BC12, PTPN1, UBE2L6, STXBP1, TBC1D10C, DFFA, LGMN, HMOX1, GNAI2, H2BC21, LSR, ALAS1, CCND3,
ARFIP2, CDPF1, STIMATE, AMDHD2, TMCO1, SKIC2, NIT1, IKBKE, TCEA2, INTS3, MLLT11, LRP10, ZFP36, TMEM50A, TIMP2, PIK3R4, PPARD, CGRRF1, CNPY4, SLC25A4, GFOD1, GPER1, TNFSF12, BORCS6, ANO10,
FCHO1, SDK2, PPP1R13B, GPR162, TXNL4B, CARMIL1, COG7, ATP6V0C, TCF15, RTN2, TERF2IP, BPHL, CIAO3, UBE3C, CNNM4, AMN, MVP, PDE6D, COG2, FAM110D, CCL2, CCDC92, GRN, CYP17A1, SEMA6C,
USP6NL, NPDC1, SPSB3, RND1, RPS6KB2, SIGIRR, GTF2A2, IQCC, CCDC71, ZNF646, SHC1, MALT1, RRS1, EPN2, ABHD4, MNAT1, LDHC, ETV6, MTERF3, BBC3, YJU2B, ABCF3, RMC1, CLEC16A, DPH2,
DYRK3, MBOAT7, ZBTB48, NOSIP, CALM3, PLCH2, UNC93B1, TARBP1, TRIM62, KCTD17, BNIP3L, CYTH3, ATG2A, WDR47, CYP11B2, KDM3A, UNC13A, TNFSF9, ELAVL3, PRKCD, CYTH1, STUB1, RSU1, SYP, APBB1,
PBXIP1, ABCB9, KHDC4, NFKBIL1, EGR1, HECTD3, SLC8B1, TLE6, FURIN, ADRB2, SMIM44, SLC25A44, CALHM2, ZNF34, FABP3, SH3BP1, GCDH, ZCCHC14, GNG7, PICK1, ADGRD2, CCDC28A, DNAJB2, ACE, TIPARP,
BACE2, ADRA2C, KIF5C, WIPF2, MYLIP, DCAF10, SACK1E, SGMS1, PLCB3, TUFT1, NLGN3, NR3C1, FBXO2, CASP9, CAB39, WDR37, ROGDI, ATP6V0B, AARS1, CYP21A2, FABP2, CYP2A13, BAD, UBE2W, DTX2,
CSRNP2, RCE1, BEST1, ATP1B2, SNIP1, NAALADL1, FKBPL, AKAP8L, AHDC1, H1-2, CELF3, TBX4, CYCS, PTAFR, MAPK8IP2, GSTP1, SCPEP1, TSHZ2, USP20, UPF2, TESK1, FBXO3, TRAFD1, LRPAP1, GRWD1,
CLSTN3, ZNF205, DKKL1, SHARPIN, LIN37, HPCAL4, SPEG, RUSC2, ZNG1A, NFKBIE, IL11RA, ADIPOR1, ALX3, NUP133, PLPPR2, MAPRE3, HMG20B, DHX16, CCDC57, NPR1, DPF1, TESK2, NTRK1, SYF2, FRS2,
SMARCD2, ZDHHC13, FGD6, CHST8, ORMDL2, ZFTRAF1, IQGAP1, HSPA1A, SOX15, ARHGEF18, PRUNE1, H2BC5, TCAP, TMEM35A, NECAP2, ZNF212, CCL3L3, CATSPERH, NPHS1, WDR44, SIRT4, PRR14, MAP3K3, CLPTM1, PAOX,
ARL3, CRX, TLX1, ROM1, CDK5R2, SYT12, IQSEC2, RASA4, DOC2B, RPP38, SLC46A3, GADD45G, DHX29, DNAAF8, ZMIZ1, STAT3, H2BC4, CPM, ZNF14, TRIM11, MUC3B, CYB5R1, INTS5, TRAPPC6A, MAN2B1,
GNS, SNAPC2, ASB6, OTUD3, IGFBP3, ARMCX4, SSTR3, ABHD8, BICRA, ACAD10, PTP4A3, TRDMT1, LIG4, ADRA2B, KHDC1L, CHMP6, MYOG, SLC2A6, UEVLD, GET3, CACNA2D2, TBXA2R, ABCG1, PRDM8, KCTD13,
NGF, GPR137B, ERCC6, RBBP5, H2BC9, RPS6KA1, MYL10, TSKS, DNAJB1, TMEM59L, SLC17A7, WFDC2, GLCE, JUP, RAB3A, RARA, CPLX3, ST8SIA4, RAB4A, CDH22, SDF2, PSMD9, TBC1D31, GM2A, CDK2AP2,
HLA-E, KRT3, CTR9, NEU2, SNAP29, PLA2G7, H2BC17, CTF1, TREM2, MRNIP, NUCB2, KLHL26, ADGRL1, SIX1, LMF1, SPAG8, CORO1A, LSM1, ARAP1, NDUFAF5, DSE, TRAPPC14, TMUB2, HDGFL3, HPS5,
STAT1, LAMC3, GSDMB, RB1CC1, PLS1, ZNF444, SPI1, ELL, PCYOX1L, SSTR5, SETD1A, RGN, GOLGB1, COPB2, TNFSF10, TM6SF1, ARVCF, GIPR, NXPH4, BBS10, OPTN, GDI1, IFNAR1, MEP1B, SMIM29,
ETV7, SUSD4, SNPH, PHF1, COPE, PPP2R5A, TUBA4A, DZANK1, SCGB1D1, PCDH1, PXMP4, DUSP28, ARHGDIG, DHDDS, TDRKH, ZNF821, H2AC25, IZUMO4, FUT7, TMEM41B, PRKACG, MEF2D, YPEL5, RNF167, IGFALS,
GNA11, LAIR1, SSBP2, PRSS53, MARK4, GALNT8, BCL7B, RBKS, CYP2R1, MADD, STXBP2, TOP6BL, OPRD1, TTBK2, ABI1, PIK3R3, TPSD1, SULF1, LACTB2, ENPP4, SMARCD3, LTA, GRAPL, OSR2, APBA1,
MXI1, KLK14, GIPC1, FAM117A, METTL2A, NPRL2, FBXO46, TSPAN9, ARMCX5-GPRASP2, ATP6V0D1, BAMBI, TTLL3, GOLGA7, PPIP5K1, DUX4, GPN3, FBXL15, CUL2, GAL3ST4, CFB, APBB3, UBTD1, DCAF6, HDAC7, TGFB1,
ATP10D, H2AC19, ANKZF1, ZBP1, ID2, CDC20, TIAM1, MORN1, ASCL1, CDK7, OSGIN1, HMX1, MAGEH1, COLQ, CITED2, HSPB2, EPHX1, MSH5, SLC12A9, FOLR3, NDNF, TPM2, PAFAH1B3, GBA1, TP53BP1,
TEX14, MRPS10, PRKAG2, DMPK, IFI27, MLF2, DAG1, RIMS3, LMBR1L, MYCL, HS3ST2, PDCD1, KIAA1614, EIF2AK3, CORO7-PAM16, TYW2, SEMA3F, TTC13, HUNK, TCFL5, MAF, H2AC6, DYNC2I1, VAMP7, BCAT2,
CPSF4, GUCY1A2, PI4K2A, CCNA1, MICA, METTL25B, MARK2, UBXN1, CEBPE, CYB561, PSORS1C1, SLC13A2, VAMP4, SHCBP1L, ARPIN-AP3S2, PPFIA3, FFAR3, ZNF324, ATOSB, SIRPA, CCNJL, KDM5A, FBXL18, IL17RA, ABCA3,
SCN1B, FBLN2, B4GALT7, UBAP1, TBC1D17, SLITRK2, MDFI, HSD17B14, MLEC, DHX58, SOX2, MTNR1B, CHRNE, EFNA3, SCNN1D, STK38L, MKKS, TOR1B, TRPC4, DOK3, CABP1, MYF5, ING4, DCTN3, INSR,
HIC1, CRIPT, CA10, KLK1, ZDHHC11B, OCEL1, SLC12A6, H2BC11, KANK3, PDZD7, CSDC2, NCOR2, NCAPD2, IRF3, LRCH4, MAPK3, HRH3, IER2, RUNDC3A, PAIP2B, MACO1, LZTS3, GDAP1L1, CCL4, EFNB1,
TRMT1L, SF3B4, PFKM, IP6K1, FBXW7, CALCRL, PPM1D, DOC2A, VPS33B, ARHGAP33, PLK3, SPTBN4, BAIAP3, IFI6, OAT, RASL12, CAP1, TNFRSF13B, FNDC8, NR5A1, ZNF79, GDAP2, ACTL8, AMHR2, FKBP6,
ESS2, PPP2R5B, CAND2, RNF19B, IER5, CATSPER2, KATNIP, TPMT, HOXB3, GET1, RAP1B, APOA4, SEMA3E, ZNF696, LEMD3, PDE1B, SIGLEC8, HPSE, MAPK4, HSF4, P2RX2, NOTCH1, CD81, CHRFAM7A, ERCC2,
GADD45B, TULP1, AKAP4, FOXC2, SLC25A12, CLCN7, RNLS, VEGFC, TSG101, TOM1, KIAA0319, APH1B, SBDS, NUAK2, ATP6V1E1, RAB21, PRPF18, FUZ, RUBCN, PLD2, REEP2, DNASE2, MRAS, ALKBH4, CACTIN,
MUC13, SLAMF1, ARID5A, ROBO3, XPNPEP2, GABRD, CDKN2B, RAX, ARHGEF3, TMEM40, TSPYL5, CREG1, PLCL1, DOHH, AAMDC, TBC1D15, H2AC11, COL21A1, MMP24OS, FBRS, ZBTB7B, ICAM5, SPTLC2, IRF9, SLC9A1,
PPP4C, HERC6, CARD9, FLT3LG, TPST1, BCL2L10, PRX, ECE1, GLI3, TAOK2, TUT1, CNKSR1, RNF31, ABCC5, IL18BP, GBX1, VPS9D1, CHST12, SCARB1, MAP4K2, RAB6B, SMAD7, SIRT2, BSN, RSPH6A,
ACP5, OXCT2, RNF122, DNAH3, MKRN3, CWC25, ASIC4, PHF13, CRY2, NEUROG3, IKZF4, KLF7, CLCN1, KCNJ5, H2AZ2, AP1B1, DNAJB5, DNAJC28, FAXDC2, LDB2, CCIN, INHA, HDAC5, NELL1, ANKRD12,
NDRG4, KCNJ12, ADGRE1, HOXB1, UBR5, BTBD7, TOMM40, IL10RB, KCNK3, ACTL6B, GDF2, FRRS1L, PLEKHH3, BIRC7, GNAT1, MARCO, AIPL1, PITX3, CRYM, SERGEF, SMAD9, CXXC4, VRTN, CDADC1, ADAM30,
PCDHA9, ARMCX2, LSM14B, CDH15, INKA2, ACBD4, MEF2B, PIGQ, ASCL3, RNF40, RHOG, GPATCH8, SIN3B, CSNK1E, IFIT1, UCHL1, DRAP1, TMEM187, FUT1, PKDREJ, SLC38A12, GNB5, DOK7, CCL24, RARRES1,
RNF25, TUSC3, ZNF362, WNT10B, CWH43, BIN3, FAIM2, OPLAH, FASTKD5, FOS, COG4, INTS8, PCDHA10, FAM131A, AGER, MAPK9, CFAP45, POMC, SIGLEC7, MAPK8IP3, MKNK1, MEGF8, GJA8, FAAP20, ZNF335,
LIAS, SLC2A5, NAPSA, BAZ2A, ZSWIM8, PNPLA2, MLF1, VPS8, SSTR2, ADGRA2, DUSP14, CRABP2, YIPF2, GJB5, EMD, NOX5, HAND2, CIBAR1, CALCOCO1, HPCA, ADAP1, CABP2, TRIM22, OSTF1, CYB5R5,
CARD10, MT1E, SCNN1A, CD38, PTDSS2, TLR5, EML1, SEC61A2, KCNQ4, FXR2, HSPA1L, CRYGB, JARID2, GPSM3, MTMR14, ISG20L2, TKTL1, ADAM15, C1QB, LTB4R, KAZALD1, CLUL1, ZNF574, STX5, ZMAT3,
BAK1, CD226, LRRC49, ERI3, RASSF7, TRAF6, SLC27A6, GLI1, STIM1, RASGRP2, DHX40, ABHD6, LPCAT4, DAPK3, PARG, PTMS, ZMYM1, KIAA0408, SLC2A4, NEK7, FGF3, LIMS2, CGB8, CD22, TMEM121,
DHRS1, ADAMTSL4, ARID4B, HPGDS, TBX19, ITPR2, TDRD7, USP15, PPP1CC, DHX57, FHIT, SLC34A1, SAFB2, DCAF15, TP53TG5, CERS4, STAT2, LINC02762, CHMP1B, TRAM1, REM1, MMP1, PALM, PIAS1, ZNF688,
TNF, MINAR1, EVX1, CARD14, EXTL1, CHCHD7, CD180, CYP11B1, ZBTB22, CLTC, SPSB1, SLC38A6, KLHL7, MKLN1, SSBP3, CHRNA10, TUBG2, ICAM1, OGA, DNALI1, RNMT, FAM131B, TXK, CDK20, NIPAL3,
HINFP, ABCA7, HIF1AN, ZBTB7A, SAP25, GAS6, SMG6, NAB2, ZNF706, ATP13A2, BRF2, PAFAH1B2, MYT1, CIRSR, HIGD1B, SHB, SLCO3A1, GOLGA2, LZTR1, YIPF1, SNX16, NRBF2, DACH1, SCYL3, H4C15,
A4GALT, GTF2F1, ATOH1, PSEN2, RANBP3, CDKN2D, TCN2, PRSS21, CLDN3, YTHDF1, ARF3, RIC8A, NUDT9, ACVRL1, PIK3C2A, THSD7A, SMUG1, MYH7, SCARA3, ARSF, TNXB, SPATA7, TRIM6-TRIM34, ANKRD6, CLBA1,
CCDC9, KCNH4, CACNB3, ZNF506, MAGEA8, PARP6, TCEAL2, UCP3, SIGLEC1, ACOT8

Decreased expression (489):
ETFB, HMGA2, SLC5A6, ADI1, PCCB, PLOD3, TLCD3A, PSMG1, KEAP1, RPIA, FOSL1, UBE2C, CCDC86, FHL2, TIMM9, CNDP2, DSG2, CDKN1B, CRYZ, RRAGA, CDK4, PPP2R3C, TRIB3, SLC7A5, SUV39H1,
RPS4Y1, CCNA2, PLK1, ENOPH1, STAP2, NFKBIA, TATDN2, LDHD, DCTD, SLC35F2, PROS1, CHEK1, TCERG1, HEATR1, TMEM109, ACOD1, TMEM97, MRPS16, CD320, PCBD1, MYBL2, NUP85, PGM1, SOAT2, POLR2I,
LSM6, LRRC41, FAIM, SPAG7, FIS1, TCTN1, POLE2, ITGB5, PCK2, SQOR, TSPAN4, ECH1, RAP1GAP, ISOC1, CASP7, HMGCS1, DERA, MAPK13, SLC25A13, HACD3, IGF2BP2, SACM1L, NNT, LPGAT1, DCK,
B4GAT1, GTPBP8, CDK1, LOC124907782, ACOT2, GALE, LYRM1, ZW10, PUF60, AURKB, APOA2, ZBED1, C5, PSAT1, MYLK, MICALL1, GNPDA1, TPM1, FOXM1, ALDH18A1, EXOSC8, GTPBP6, HSPD1, AURKA, GFPT1,
ICAM3, TNFRSF21, PHF2, PSMA3, CCNB2, USP11, PPARG, CRELD2, PSMB10, IPO5, ST6GALNAC2, PGAM4, AHSG, MTA1, PMM2, NCK2, DNM1L, PAICS, TSPAN6, PXMP2, EIF2B4, MTR, ATIC, TFDP1, PYCR1,
SENP6, FGFR4, MAP4K4, FXN, ASPSCR1, ASGR2, MELK, CMPK1, HJURP, SYPL1, MRPL12, CDC25A, USP22, GPN1, ANXA7, HILPDA, DEPDC1, KIF15, DECR1, PTPN3, KIF11, VDAC1, FBXO7, ALG5, GNAS,
ANP32B, MRPS2, REEP5, IFRD2, ERBB3, TIMCC, NETO2, AMBP, SLC20A1, PLEKHJ1, SOX4, RRP12, THAP11, TTK, BDH1, SEC23A, S100A9, GTSE1, APOH, ABCE1, CD99, NCAPH, ZZZ3, RBP4, GLOD4,
NUP54, SORD, MAPK1IP1L, CRTAP, GBE1, ITFG1, ZMYND11, IBTK, THYN1, ITIH2, MRPL19, PFAS, S100A13, IGFBP1, HEBP1, ADSS2, SLC35B1, HADH, F5, SKA1, AGMAT, PROSER1, APOB, SPAG4, TSC22D1,
LAMB1, TEAD4, TLE1, PTS, LANCL2, SPIN2B, ERBB2, PKIG, PLOD2, RPN1, SUMO4, GTF2IRD1, MGST2, ANKRD17, MLC1, UBQLN2, MRPL3, PNO1, PPP1R8, WDR12, DDX1, SLC2A1, STARD13, CHPT1, RBFA,
BORA, POLE, TP53, RFC3, WSB2, CCDC90B, PCID2, GDF15, MMD, ZBTB38, MRPL42, MSANTD2, PON2, TM9SF3, CDT1, KLHL21, KYAT3, PNPLA3, DLGAP5, NIT2, SCRN1, SIAH2, ITGAE, MTF2, PTER,
TPX2, POLA1, WDR7, UFC1, NAE1, SPC25, ZNF274, ALDH5A1, SELL, NID2, ENOSF1, EXOC5, PSMD8, IL4R, ANAPC1, CARS2, DDX3Y, GSTO1, PLK4, PUM2, HMGCR, RIOX2, TPGS2, RNF144A, AASDHPPT,
URB2, VTI1B, WDR43, TOR1A, PACSIN3, EPB41L4B, PHF10, ATRAID, SERPINC1, CAPN15, DUSP3, WEE1, TNIP1, EXO1, KIF4A, MRPS7, CTPS2, DCPS, CASC3, MANEA, SHMT2, TXLNG, SMAGP, TMED5, SRMS,
ASAP2, BNIP3, ORM2, SYNCRIP, NDUFB2, ACOX1, XRCC5, NUP88, NOP14, CPB2, AIMP2, RAB11FIP2, PIGK, SLC7A1, HMMR, PRPSAP1, ZPR1, SERPINA1, UTP20, YAP1, HMGB1, MXRA8, SPTAN1, POLR3D, NR2F6,
TF, WDR77, PPIC, BIRC5, NSD2, CLPX, PUM3, LAMC1, NSMAF, CLDN1, DNAJC9, ANXA6, UGGT1, FOXE1, SAE1, LMNB1, SEPTIN8, TOP2A, MTHFD2, PSMD7, MEX3C, POLR3E, FEN1, HACD1, SSBP1,
SLC27A2, ASXL2, CENPA, CCT7, ABL1, HDAC2, SPATA20, TNS3, RNASE7, TIPIN, MAGED4B, CDK5R1, GNG5, TNPO1, MPDU1, GAR1, LSM5, CPSF7, MAD2L1, RNF128, FDFT1, LARS2, KANK1, POGLUT2, CX3CL1,
MAK16, MORC4, ADGRA3, MCM5, TMEM43, KPNA3, CSE1L, AKT1, MTHFD1, GAS2, BRD7, FOXRED2, DNAJA3, RWDD2B, MATN3, SERPIND1, CCNB1, TICAM1, PARP2, LAP3, TIMELESS, GSTM3, E2F3, RAN, ATF5,
GEMIN2, COL18A1, GRID1, COL9A3, LSM3, PRDX4, CDK2AP1, NLE1, VTN, TOMM34, CCT6A, F9, PFKL, UFL1, ERO1A, GINS2, IDE, CHURC1-FNTB, UXT, NEK3, CAMK2N1, KDM5D, DTL, SRC, FBXO5,
HNRNPD, AVEN, CASD1, USP9Y, CHD1L, ASGR1, SLC7A11, DPP3, MRPL39, ARGLU1, MZT2B, ATP5ME, A1CF, HOXB9, HNRNPA3, MARCKSL1, MTARC1, PHC2, TDP1, MBNL3, HPD, MRPS31, FBXW4, BARD1, CCDC15,
NID1, CERS2, ESRP2, VRK2, LRIG1, ADORA2B, DBF4, NUDT21, PEG3, IMP4, NFE2L2, PSMC1, ATP5MF, SMC4, EEF1AKMT3, MRPS30, PLIN2, KCTD15, SOX5, THOC7, MCM3, TUBGCP3, CPNE2, NLRX1, ZNF32,
MCF2L, EML4, DSN1, ATXN10, TXNL1, UBXN8, CCT5, CSTF1, ASB9, SLCO4A1, PAQR6, TSEN2, COMMD10, PIP4K2B

Set: CRCGN013_HEPG2_24H:N15
vorinostat 5.33 um perturbation at 24 h in HEPG2 (Carcinogenome)
